Organism: Homo sapiens
Source: Harmonizome dataset NIBR DRUG-seq U2OS MoA Box Gene Expression Profiles
Set type: drug perturbation
Association: gene-drug perturbation associations by differential expression of gene following drug perturbation
Measurement: gene expression by RNA-seq

Increased expression (259):
MMP9, TIMP1, ATP6V0B, KISS1, HRNR, HMGA1, TGM2, ID3, CTSB, ITGB5, TNIP1, ID1, SIGLEC15, ARPC1B, RPL18A, SCG5, FKBP1A, PSMD2, LAMC2, CD59, PFN1, MVP, SAA2, MMP1, EIF4EBP1,
PLAUR, CIB1, SPHK1, MT2A, MYDGF, RANGAP1, IL32, RHOC, LINC02762, MFSD2B, SELENOM, SERPINA1, RPL28, SHC1, RPS5, FOXD1, ITPA, SLC25A37, DDX41, GUK1, TM4SF1, SQSTM1, TMEM205, TMEM147, ETV4,
HDAC5, NFKBIA, CSNK1E, ALPL, RPL8, HGS, PDZK1IP1, DUS1L, EIF3C, IL4I1, SH3BGRL3, ETNK2, ROBO4, EFHD2, SNU13, TSPO, PRELID1, ZNHIT1, KCNMA1, RPS15, AGTRAP, SEMA7A, TSPAN4, MCRIP1, RELB,
FAU, AUP1, UPP1, GSTO1, UBA52, ATP5MC1, RPL37A, CLEC11A, ANTXR2, RPLP2, SHISA5, PPP1R14B, AP2S1, RNASEK, BIK, SYTL3, CCDC85B, NNMT, SEC61A1, NLRP3, CD82, MT1H, ZNRD2, PLEC, SLAMF9,
TSPAN5, MAPKAPK3, ARHGAP22, TPM2, LGALS1, FXYD5, NPDC1, MYEOV, COL13A1, FN1, MRPL41, NEDD4L, VEGFC, FOSL1, LRP10, COX6B1, SLC3A2, PLAU, EDF1, LETM2, SPNS1, SSR3, RACK1, OSCAR, SSR4,
TIE1, MRPL12, RPL35, IRAK1, IPO4, ITGA3, MAP2K3, DRC4, SMAGP, CXCL8, ITGA2, PLXNB2, CCND3, RPS18, PPDPF, TMEM208, PPIF, FMNL1, SCAND1, TRAF1, TFE3, A2M, GDPD5, TRAP1, IFITM3,
PSMG3, MMP3, TMEM132A, IL24, CD44, NOP10, JSRP1, GPR176, PI3, FGF5, HLA-E, PRDX5, BOP1, MPRIP, SDC4, VPS25, REX1BD, ESM1, PXDN, RPL18, NFKB2, ENG, PTRH1, SLC52A2, RPS19BP1,
POLR2I, NECTIN2, GALE, PQBP1, EHBP1L1, SLC1A5, SDF2L1, SRMS, ADRM1, C3, BIRC3, B3GAT3, OAF, PLK3, METTL26, G0S2, AMDHD2, SERINC3, MRPL13, PLPP2, TMEM160, NFKBIE, CTSS, TIMM13, CD40,
MGLL, PKD1, MYH16, RHOF, SH2D5, PPP1R18, GRAMD1B, RPS9, OPTN, PPIB, RRP9, GIT1, NDUFA11, ERCC1, RPS2, P4HB, MAFF, TEX264, CATSPER1, ZNF692, MDGA1, S100A9, TNFRSF11B, EEF1AKMT4, C12orf57,
IKBKE, CCL3, CACNA2D4, VGF, CD3D, EIF5AL1, RPL36, MFGE8, KRT18, OCIAD2, NHP2, MBOAT7, CLTB, AVPI1, CCDC69, TNFRSF12A, CCNI, LTBR, PHC2, AMPD2, DNMBP, RPSA, SZRD1, NPM3, GRN,
TMEM158, INF2, QSOX1, GMFG, FURIN, ADGRE1, CHPF, COL22A1, COL4A2

Decreased expression (195):
TPM1, CLPTM1L, TMSB4X, MAGED1, KRT17, PDLIM1, FSTL1, CRYAB, CPA4, PCLO, S100A10, SPARC, FHL2, SNAPC1, KRT80, CLU, TUFT1, EDN2, TAGLN, ACKR3, AP1M2, MDK, RHOBTB3, REXO2, GSTM4,
MARCKSL1, TMEM37, ALOX5, CLDN4, TXNRD2, COL1A1, STMN1, ERG28, GLS2, GADD45B, RAB11FIP1, RHOB, LMCD1, FDFT1, SELENOW, MAB21L4, CXCL14, HSPB1, CRABP2, GNAS, CNN3, CPA5, CDK14, METRNL, TINAGL1,
HR, TYMS, KRT75, RBM3, PCLAF, CAVIN1, MN1, ENAH, UCP2, TNNT2, WNT11, LRRC37B, SDC2, PLCE1, SSC4D, NPPB, SOCS1, ZNF404, CYB5A, ADGRG1, GLIPR2, MMP24, C12orf75, TCF7L1, TPT1,
SMIM29, LOXL4, SLC12A7, SOX4, TRIM58, CNN1, COL5A1, SEMA3B, CFAP58, TUBB, RAB11FIP4, BMP4, PAPSS1, LYPD6, PFDN1, CALB2, MLLT11, ST13, PKP2, MRPL33, FXYD6-FXYD2, SRSF3, TMEM50B, SCD, TMSB15B,
ACOT13, FOXS1, NCOA1, CDKN2D, LOXL1, HAPLN1, PODNL1, SEH1L, GSN, ANXA10, PIK3R3, RNF103-CHMP3, GP6, CSTB, TCP11L1, PXMP2, MTHFD2, CBX1, ZNF260, ARL6IP1, ECH1, FBXO7, NCAPG, ELAVL1, MUC1,
CNPY4, DCHS2, TOP2B, MVK, TK1, RAB7B, C1orf198, NAV1, UBE3C, SYCP2, KRT8, KRT14, RNF187, NCK2, TNNT1, MFSD2A, AKIP1, TRIM16, HES6, SH3BP5, PPP1R14C, DNMT3B, HNRNPA2B1, TFG, LAMA5,
PPP2R5C, TARDBP, CALM1, NEFL, MPP7, TNNI3, RASSF4, COL16A1, PRICKLE1, NAP1L1, RPS27L, PPA1, RAB15, TIMP3, NAXE, USP28, SUMO2, PRAG1, BTG2, PPP1CC, KLHL4, EEF1A1, NMU, CYS1, KRABD4,
ZNF572, DKK3, SCX, MPND, MPC2, TUBB2B, PDZD4, GLIS2, MYH10, BNIP3L, MORF4L1, LZIC, TMEM39A, FBXO16, SDR39U1, APLP1, MSMO1, SPIDR, GTF2A2, SYT12

Gene set: BC-43-PD20_10uM
Dose=10uM, GPR52 agonist-1, GPR52 agonist targeting GPR52 (Novartis, 59193920)
Link: https://pubchem.ncbi.nlm.nih.gov/compound/59193920
